Gene set: Flumatinib (mesylate)_C-33 A
Species: Homo sapiens
Database: Harmonizome dataset Tahoe Therapeutics Tahoe 100M Perturbation Atlas
Description: Flumatinib (mesylate) perturbation in C-33 A cell line (Tahoe Therapeutics)
Set type: drug perturbation
Association: gene-drug perturbation associations by differential expression of gene following drug perturbation
Measurement: gene expression by RNA-seq

Increased expression (100):
- GBE1 (1,4-alpha-glucan branching enzyme 1)
- RBPJ (recombination signal binding protein for immunoglobulin kappa J region)
- ERO1A (endoplasmic reticulum oxidoreductase 1 alpha)
- NR5A2 (nuclear receptor subfamily 5 group A member 2)
- NUP58 (nucleoporin 58)
- FMNL2 (formin like 2)
- MLLT10 (MLLT10 histone lysine methyltransferase DOT1L cofactor)
- KMT2E (lysine methyltransferase 2E (inactive))
- PIAS2 (protein inhibitor of activated STAT 2)
- SCD (stearoyl-CoA desaturase)
- BNIP3 (BCL2 interacting protein 3)
- SRRM2 (serine/arginine repetitive matrix 2)
- SLF1 (SMC5/6 complex localization factor 1)
- NEBL (nebulette)
- ZNF292 (zinc finger protein 292)
- SOX5 (SRY-box transcription factor 5)
- HILPDA (hypoxia inducible lipid droplet associated)
- MXI1 (MAX interactor 1, dimerization protein)
- EGLN1 (egl-9 family hypoxia inducible factor 1)
- HELZ (helicase with zinc finger)
- PTK2 (protein tyrosine kinase 2)
- TRIM33 (tripartite motif containing 33)
- RFX7 (regulatory factor X7)
- EEF2 (eukaryotic translation elongation factor 2)
- SLIT2 (slit guidance ligand 2)
- LUC7L3 (LUC7 like 3 pre-mRNA splicing factor)
- CITED2 (Cbp/p300 interacting transactivator with ED-rich tail 2)
- PTCH1 (patched 1)
- TPD52 (tumor protein D52)
- SREBF2 (sterol regulatory element binding transcription factor 2)
- TOX (thymocyte selection associated high mobility group box)
- ASCC3 (activating signal cointegrator 1 complex subunit 3)
- EIF5B (eukaryotic translation initiation factor 5B)
- YEATS2 (YEATS domain containing 2)
- KDM1A (lysine demethylase 1A)
- RPS2 (ribosomal protein S2)
- BNIP3L (BCL2 interacting protein 3 like)
- NR2F1 (nuclear receptor subfamily 2 group F member 1)
- TNRC6B (trinucleotide repeat containing adaptor 6B)
- PDPK1 (3-phosphoinositide dependent protein kinase 1)
- PRELID2 (PRELI domain containing 2)
- PRP4K (pre-mRNA processing factor kinase PRP4K)
- CABIN1 (calcineurin binding protein 1)
- PCM1 (pericentriolar material 1)
- CAMTA1 (calmodulin binding transcription activator 1)
- TENM3 (teneurin transmembrane protein 3)
- KIF1B (kinesin family member 1B)
- HP1BP3 (heterochromatin protein 1 binding protein 3)
- ERC1 (ELKS/RAB6-interacting/CAST family member 1)
- RPL11 (ribosomal protein L11)
- PNN (pinin, desmosome associated protein)
- FAM117B (family with sequence similarity 117 member B)
- HMGA1 (high mobility group AT-hook 1)
- KMT2C (lysine methyltransferase 2C)
- PAXBP1 (PAX3 and PAX7 binding protein 1)
- TBK1 (TANK binding kinase 1)
- RPL3 (ribosomal protein L3)
- VEGFC (vascular endothelial growth factor C)
- HDGF (heparin binding growth factor)
- SEC63 (SEC63 protein translocation regulator)
- SET (SET nuclear proto-oncogene)
- OGT (O-linked N-acetylglucosamine (GlcNAc) transferase)
- CHD7 (chromodomain helicase DNA binding protein 7)
- PDK3 (pyruvate dehydrogenase kinase 3)
- CASC3 (CASC3 exon junction complex subunit)
- KDM6A (lysine demethylase 6A)
- FOXO3 (forkhead box O3)
- ZFP64 (ZFP64 zinc finger protein)
- MAPT (microtubule associated protein tau)
- TNPO3 (transportin 3)
- PITPNC1 (phosphatidylinositol transfer protein cytoplasmic 1)
- NAMPT (nicotinamide phosphoribosyltransferase)
- BRD4 (bromodomain containing 4)
- DHX15 (DEAH-box helicase 15)
- MNAT1 (MNAT1 component of CDK activating kinase)
- PHLPP1 (PH domain and leucine rich repeat protein phosphatase 1)
- FHIP1A (FHF complex subunit HOOK interacting protein 1A)
- UBA6 (ubiquitin like modifier activating enzyme 6)
- FEZ2 (fasciculation and elongation protein zeta 2)
- FAM168A (family with sequence similarity 168 member A)
- ATRN (attractin)
- LENG8 (leukocyte receptor cluster member 8)
- ZMYM2 (zinc finger MYM-type containing 2)
- CDC73 (cell division cycle 73)
- ADNP (activity dependent neuroprotector homeobox)
- GNPDA1 (glucosamine-6-phosphate deaminase 1)
- AKAP9 (A-kinase anchoring protein 9)
- DDHD1 (DDHD domain containing 1)
- KIAA1958 (KIAA1958)
- XKR6 (XK related 6)
- MEMO1 (mediator of cell motility 1)
- DPYSL2 (dihydropyrimidinase like 2)
- SRSF4 (serine and arginine rich splicing factor 4)
- HUWE1 (HECT, UBA and WWE domain containing E3 ubiquitin protein ligase 1)
- MIDEAS (mitotic deacetylase associated SANT domain protein)
- AGTPBP1 (ATP/GTP binding carboxypeptidase 1)
- GYS1 (glycogen synthase 1)
- CHSY1 (chondroitin sulfate synthase 1)
- DYM (dymeclin)
- AHCTF1 (AT-hook containing transcription factor 1)

Decreased expression (100):
GAPDH, UBC, HSP90AA1, STAT1, SEMA3D, ERBB4, CELF2, CTNNA3, HNRNPA2B1, PTMA, APBB2, CANX, HSP90AB1, LDHA, ENO1, HMGB1, HSPA5, EIF4G3, H1-0, PRKDC, NR4A3, DDX5, RPS27A, DDX3X, CTNNA2,
RIGI, IFI6, CADM2, ZNF608, VMP1, JUN, B2M, HSPA9, NUCKS1, RPL12, IMMP2L, OGA, ASAP1, EIF2AK2, RPL23, MYL12A, GJA1, HDLBP, DNAJA1, HSP90B1, TMSB10, ARHGAP32, TUBB, NALF1, ANKRD17,
ZNF217, RPL32, LOC112694756, ZFAND3, PRRC2B, LRPPRC, TPT1, MIB1, FUS, VDAC1, YWHAE, STAU1, R3HDM1, ZSWIM6, HSPD1, PDIA4, RPL34, PTGES3, HHIP, BLTP2, NPM1, CRK, CCDC47, RPS24, RPS4X,
NF1, EIF3A, CALU, BZW1, SYNE2, ZNFX1, MED12L, PPP1CC, PPP1R10, SPDYA, NASP, KDM3A, SLC2A3, ID4, UBE2V1, ANXA2, ACTG1, MAML3, ASPH, TRIP12, ZMYND8, POLA1, USP9X, CALM2, NIPBL
